Fluconazole
Homo sapiens, Enrichr library LINCS L1000 Chem Pert Consensus Sigs

Set type: genes differentially expressed after treatment with a drug or compound
Resource: https://maayanlab.cloud/sigcom-lincs/#/Download

Up-regulated or higher (247):
A2M ABCE1 ACAT2 ACTG2 ADGRL2 ADI1 AHR AK4 AKAP12 ALDH1A1 ALDH3A1 AMD1 ANG ANOS1 ANPEP AQP3 ARHGAP6 ARHGDIB ARMCX2 ARPP19 BBOX1 BCAT1 BET1 BEX1 BEX4
BHLHE41 BRINP3 C1QBP CA9 CACNA1A CALCRL CALD1 CCDC85B CCNA2 CCNF CD52 CDC20 CDC42 CDC42EP3 CDK1 CDR2L CHGB CHI3L1 CHL1 CNR1 COBLL1 COG7 COPS7A CPM CRYBG1
CSRP1 CSTA CTNND1 CX3CL1 CXADR CXCL12 CXCL9 CYCS DCX DHFR DHRS2 DKK3 DNAJC9 DONSON DPP4 DPYD DTL ECHDC2 ECM1 EDIL3 ELOVL1 EMP1 EMX2 ENG ENPP2
EPAS1 ESM1 ESPL1 EXT1 FABP7 FAM107A FAM171A1 FGFR3 FGFR4 FLNB FOLR1 FOXM1 FRMD4B FRZB GABRP GALNT14 GATM GMNN GNAS GOLT1B GPRC5B GRIA2 HAPLN1 HLA-DQA1 HLF
HMGA1 HNMT ICAM2 ID3 ID4 IDH2 IFI44 IFRD2 IGFBP2 IGLL1 INAVA ITGA8 KANK1 KAZN KCNAB1 KL KRT13 KRT7 L1CAM LPAR6 LSM7 LTF LYZ LZTS3 MAGEH1
MAGI2 MAGT1 MAL MALL MAOB MCM2 MCM5 MDFIC MEIS2 MELK MME MRPS16 MRPS2 MRPS35 MSLN MSMB MSMO1 MUC16 MYBL1 MYBL2 MYLK NDNF NDRG1 NDUFA9 NEFH
NFASC NID1 NPY NR2F1 NRP1 P3H2 PARP2 PBX3 PCNA PCP4 PDLIM2 PDZRN3 PEA15 PEG10 PEG3 PGAM1 PHB2 PITX1 PLBD1 PLEKHJ1 PLK1 PLP1 PLXNA2 POLE2 POLR2I
PON3 PPFIBP1 PPP1R13B PPP1R3C PRKCA PRNP PRUNE2 PSCA PTGDS PYROXD1 RAD51 RAI14 RFTN1 RNF167 ROBO1 RPS4Y1 RPS6KA2 RRM2 RRP8 RRS1 SCRG1 SDC1 SELENOT SFRP1 SLC14A1
SLC17A3 SLC4A4 SMAD1 SMAD4 SMC1A SMPDL3A SORBS2 SOX10 SRC SSBP2 SST SUV39H1 TACSTD2 TAGLN2 TARP TBXA2R TCEAL2 TCEAL9 TCF21 TCTA TEAD4 TGFBR2 THBS1 TIMM13 TKT
TM4SF1 TM9SF3 TMEM158 TMEM176B TOP2A TP53I3 TPI1 TPM4 TRIP13 TSPAN12 TUBB3 TUBB4B UBQLN2 UMOD UPP1 VCAM1 WNT5A WNT5B WWTR1 YWHAQ ZDHHC11 ZNF365

Down-regulated or lower (247):
N4BP2L2, CTSL, PI3, BIK, BAG2, PRAME, NVL, IKZF1, CILP, TXNIP, IGFBP1, STK39, SRD5A1, CEBPA, RBM26, ADIPOQ, FBLN2, MTM1, SLC67A1, SLC12A2, BTG1, STX18, SLC30A1, GPX2, INHBA,
TPP1, SORD, ADCY9, RBL2, CASP7, CFTR, MYB, GALNT10, DSP, CDK8, TPSB2, CTH, SLC75A1, GULP1, HAL, IL6, CD36, INTS8, CST4, NFKBIE, C3, RSRC2, RSRP1, AFF1, NOTCH2NLA,
CXCL1, NUTF2, FOXO1, CX3CR1, ANKRD11, UFM1, CFD, NUP58, G0S2, C4BPA, CXCL2, PDP1, SDCBP, TBCE, TRIM38, KRT1, INPP4B, CTSK, HSPH1, CLCA1, CCNB1, TPBG, MXRA5, TSPAN13, DNAJA3,
SYT1, COX6C, SATB2, CXCL14, ATP6V1C1, KIF14, ARHGEF40, SQSTM1, BRD2, GCH1, CDH17, AKR1C3, CXCL5, RUNX1, SCGB2A2, IL11, STC2, DLD, TPSAB1, LRCH4, CEBPB, E2F2, MMP3, BPIFA1, PRDX2,
TOB1, PROM1, MAGEA3, CXCL8, FBXO28, CDK5RAP3, MFAP5, MAP3K8, SPON2, IRS1, SAT1, FAP, KRT20, IRS2, RASGRP2, PSPC1, DDX27, HECA, CST6, DEFB1, LAMA2, ARG1, ATF3, ENTPD4, GEM,
GREM1, NNMT, DHRS7, STT3A, MLPH, HBB, EEF1A2, GATA2, ARID4A, LCN2, MSX1, TRPM4, SERPINF1, LIF, ACSL1, MAP1LC3B, GALNS, RBM6, CXCL3, DNAJB6, PIP, MICAL2, COL5A2, GALNT12, CTSV,
SLC35D1, F13A1, COMP, ZBTB18, PCOLCE, GDF15, EIF5A, LGALS4, ZCCHC14, PDGFRL, RSF1, SLC25A14, SCGB1D2, CASP2, ZNF638, PTPN2, ANKS1A, RPS27L, ENAH, NAT1, SLC7A5, ABHD4, TNFRSF10B, MFAP4, ZMYND8,
FGF9, MMP1, C2CD2, CFB, ISCU, LAMC2, KRT23, HNRNPL, IFI6, CDKN1A, RGS2, NFAT5, FABP4, SLC19A2, PCCA, TFF3, GLUL, SLC26A2, STX3, FSTL1, CEACAM5, CBX1, ACKR3, IRF7, ABHD3,
PFDN4, CST1, ATP6V1D, AREG, TCN1, LAP3, TTC39A, PLIN1, BCHE, PARP4, CYFIP2, NR4A2, NFATC3, PTER, SOD1, SLC39A14, ADO, CEACAM6, NME3, EIF2S3, ELOVL5, KRT19, VNN1, SLIT2, SLC26A3,
SLC39A6, MAGEA6, TGIF1, CD55, LPAR2, PARP8, SPP1, INHBB, ECI2, CPA3, FBLN1, PLAAT3, F2RL1, RABEP2, ZNF423, NBPF10, FNDC3A, TNFAIP6, GLA, FOXO4, MCCC2, ASPN
